Gene set: CHEK1 knockdown 96h A375
Species: Homo sapiens
Database: Enrichr library L1000 Kinase and GPCR Perturbations
Set type: genes differentially expressed after knockdown, knockout, mutation or overexpression of the named gene
Resource: https://clue.io/

Up-regulated or higher (300):
NPTX2 RNF2 ZNF10 OPRD1 SLC5A4 ZNF771 KATNA1 ESS2 TPT1 MUC8 C1orf54 H4C13 BRD7 CEP63 LFNG PDX1 WNT3 ERC1 MEGF6 DCAF10 CEP104 HGC6.3 MEF2D AVP WIZ
KCNK13 CUL4A CNOT9 CLOCK ZNF205 OR6A2 LINC02249 ARMC8 SLC2A4 TNNI2 POU3F3 KPNA5 NT5M ELK4 BUB1B FBXL5 PSG7 TP53AIP1 PHF3 INTS3 RPS28 FCF1 EFEMP2 GNL3L DEPDC5
HTR1D INPP5J TAX1BP1 LGALS3 KCNC4 ATN1 LRP3 CCDC121 POLM RASGRF1 RPLP1 SMAP1 JAK3 LAMC2 OR2J2 BRAP SNCB C8ORF60 KLHL18 EBNA1BP2 KIAA1661 PTHLH LRRC49 BBS7 MGP
TRIP11 HOOK2 NSG1 H3C6 LMO4 GCAT ACOXL ACOX3 CEACAM4 FFAR3 ENTPD1 TCL6 P4HTM TRMT2A ATP1A3 TAP2 PPP4R4 ARHGEF38 PLAAT1 GPR75 NPFFR1 NRDE2 PUS7L BOK SLC25A42
DNAAF8 RIT2 TTLL5 IER3IP1 RPS15 CACNA1C SLC7A4 SUPT7L RPS20 ECSIT SOBP LRRC41 DCLRE1A ITPK1 MCHR1 PRO2012 MYCBP2 NCAPD3 RBMXL2 SLC24A1 FLJ13224 CCT5 CAB39 GALR2 EN1
FAM114A2 DELE1 DNAJC24 PDZD2 NFS1 PEX16 BIN3-IT1 NGLY1 CAPN11 CBARP LOC100506469 RPS24 POU6F1 HDAC5 HIF1A MGC2752 AXIN1 MED18 DOP1A RMND5B ANKH SQSTM1 CASP9 ZNF75D LRRC42
PKDREJ ZNF205-AS1 TTC12 EXOC7 ID2B OVOL2 GH2 PCSK6 BMP8A ZNF446 FRMD4B TRPA1 TUBBP5 FAM90A1 UTF1 SPTB FANCE SUPT5H CNTLN POU2F2 NOP14-AS1 PRODH CA5A POMT1 OCLM
NAGLU DHX35 RAD51B RNF41 MANBA CAPZA1 SLC23A2 DECR1 NLGN1 NOL10 CHRNE LOC100287590 BCAP29 CHRNB3 LY6G6E ZNF613 ANAPC10 ZNF669 C5AR2 URB1 UBXN1 B3GALT1 MAGIX TSPAN9 SDK2
ZZEF1 DNMT3L CLCA4 SRCAP ZNF215 KIAA0087 PLEKHH3 QTMAN KCNMB3 RAG2 MTRF1L PRSS23 IL13 VWA7 RXFP3 ATPAF2 SSTR5 PPBPP2 DCUN1D2 ZNF254 LINC00474 TMEM74B SLC12A6 YIPF6 ZFTRAF1
ANKRD12 TECTA KIAA1654 PTCD2 SMIM2 RPL9 ERMAP SOX1 LARP7 PCDHB17P ALX4 IL26 PARVA KCNQ4 MTMR10 CRYBG2 NPHP1 ZNF335 ADGRE3 CDC42BPA HEXA-AS1 MAU2 PDGFA PHF14 MAGOHB
VPS54 DRD5 ABCC10 MTHFR SLC25A16 SLC30A5 RAB2A MC2R SIRT3 CPLANE1 CCDC9 UBQLN2 B9D1 ARFGEF2 KDM4C ARHGAP25 MYCNOS METTL4 AGTR2 PRPSAP2 SUGP1 DYNC2H1 H1-6 LUZP4 PCDH1
ELAC2 MYCT1 LOC257152 RGS12 LTB4R2 FAM215A PVT1 RBM39 USE1 GBX1 MFSD11 HES2 B4GALT7 DALRD3 KIF5C CCDC70 IDUA OSBPL10 ZFP37 RAB28 SMPD1 ITM2B ZFP2 SLC43A1 ZBBX

Down-regulated or lower (300):
BRCA1, CAMK4, MED31, KIR3DX1, GPN3, LSG1, ZNF550, CCDC198, HJURP, CSF2, ELK1, TNPO3, CD58, PEAK1, UPF3B, CSTF2, DPYSL4, PFN1, SIRPB1, ZNF282, GP1BA, SLC8A1, GJA1, TPPP, TIMELESS,
GEMIN8, CDKL5, RRP7A, PNLIPRP1, CACNG1, IGF1R, CTNND1, RCE1, STEAP4, ERCC6L, CPA1, ZNF586, CDC20, RRAGA, PSG11, ZNF286A, SPOCK1, ALDOAP2, DDIT4, MEN1, CCDC28B, CACNG3, VCPIP1, NSDHL, MAT2A,
SMURF1, PLA2G3, MEOX2, TMEM80, CEACAM3, LIMD1, MVK, SUV39H2, FOXRED2, GNB2, COX10, TLX3, LGALS13, SDHD, OR2S2, PSMB6, GPR137, DEGS1, SMC1A, XRCC6, ELF2, FKBP6, C6orf15, KIR2DL2, THTPA,
PADI1, DNM1, MRPS12, OBP2A, ZNF197, BUB1, SREBF2, TDRD1, TK1, IGHA1, TIMP1, RNGTT, ADAM20, HMGXB3, DEFA4, CTIF, HSPB1, DDX47, RDH8, AURKB, LAT2, PPP2R2A, KRTAP1-3, PYCR1, ABCC9,
RXRB, DEDD, IRS4, EHMT1, RFXAP, SBNO1, KLF12, RPGR, SUOX, FDPS, IFNA6, STAMBPL1, COL6A2, CNOT8, SMTN, ZNF552, STUB1, MYOZ3, CDK2, RFC4, ADAM19, HR, SSX7, HOXB3, ANP32CP,
DUSP4, AURKA, SNX24, MAPKAPK3, PIGV, NSUN5P2, TMEM106C, SPAM1, RBMX, ERN2, ABI2, SLCO1A2, EP300, PSMD7, CCDC85B, IGHG1, DBH, SP2, TMPRSS4, CALM1, PCNX1, API5, KRT35, SLC22A6, HSPA4,
TRAFD1, UCHL5, EOLA2, RPS6KA3, MRPL18, BPIFA1, PLA2G4A, CASP7, KIR2DL5A, KIR2DS5, PDZD7, MAP6D1, UNC5C, AAAS, CLCN5, DKFZP434C153, PHF24, PHLDB1, RUNX2, ZNF221, UBE4B, ONECUT1, CTSL, PAK6, CENPI,
CSDE1, NF2, DTNB, DOC2B, TMEM151B, GOT2, ASB4, LDHAL6B, GDE1, GTF2A2, LILRA1, ARNT2, PGRMC1, TBC1D13, GALNT11, NDUFA9, SIGLEC5, GTF3C5, RPS6, ADAM17, FLG, S100A11, SCNN1G, GTF2B, FAM13C,
CYLC1, CDH9, RFC3, STYXL1, HMGCS1, GPRIN2, BMAL2, AKAP5, GJB1, LRRC37BP1, RPL7A, F12, SDHA, PRICKLE3, ASIC1, OR2B6, TFAP4, PTPN3, DNM2, ATAD5, POTEKP, PMS2P1, AGPAT5, CENPS, NIN,
C7, NEK2, SNRNP200, ABRAXAS2, ATP6AP2, PCNA, LIM2, B4GALT6, PMS2P2, PRKG1, RNF19A, WDR48, MARCHF6, THAP11, BRD3OS, OGDHL, TCF20, AOC4P, RND3, FOXN3-AS2, LCK, ADAM18, RETSAT, RPL39L, FNDC11,
POLE3, FAM186A, LSS, OXA1L, HS1BP3, TP53BP2, PHOX2B, DIAPH2-AS1, ERMP1, OGFR, SIT1, RPA2, BTN3A1, PRUNE1, HABP4, C6orf47, MAGEB4, ECT2, GJB3, HTRA2, FAM66D, RNF5, CUL4B, SLC16A5, CHEK1,
TRBC2, TGFA, PDLIM4, CLPS, GNAT3, AVL9, CPSF1, ICAM3, SIGLEC8, DUSP3, SUPT4H1, CDK17, BIRC5, SMAD5, TNFRSF21, ZMIZ1, SMC4, ILK, NPPA, CDC6, CEP250, SLC4A2, RREB1, XYLB, STAB1
